ondansetron-5796
Homo sapiens, Harmonizome dataset CMAP Signatures of Differentially Expressed Genes for Small Molecules

Set type: small molecule perturbation
Association: gene-small molecule associations by differential expression of gene following small molecule perturbation
Measurement: gene expression by microarray

Increased expression (98):
SOCS3, OGFR, DPF1, FGF1, EZH1, FGR, KPLCE, COX6A2, FN1, SLC25A21, CEACAM6, ABCB9, ALOX5AP, DCTN2, CACYBP, NFATC4, AKAP5, TRIM14, ADCY2, NCR2, NEURL1, SYCE1L, BCL2L11, ARSD, MYRF,
BLTP1, ST7L, MTMR3, CAMK2B, GGA3, SLC17A7, GGT1, CASQ1, SP140, NPRL2, ELOA2, SGCD, ZNF747, LILRA1, ZMYND8, HSD17B6, POM121L2, RHD, SLC11A1, RAMP3, ICOSLG, PIK3IP1, MSC, CFAP69, UPK2,
GATA3, KCTD14, SOX10, FOSL2, ARHGAP26, CSF2, PDE2A, ABHD17B, FSHB, ACAN, PRY, TRIM29, CLCN7, LOC100127972, CCNO, ZBTB7A, RAB3IL1, CCL23, PDE4DIP, FBRS, RABEP2, ATF7IP, CA9, COL4A6, CHI3L2,
COL14A1, GPR137, CMAHP, PTPN21, DNAJB12, ZNF609, TIMELESS, LGALS8, C11orf21, PPIL2, MMP14, CYP39A1, IQCC, CELP, RAB6A, CADM3, PTPRR, UTP14A, MRPS18C, SPARCL1, ARR3, ELSPBP1, DNALI1

Decreased expression (98):
ABHD18, ACADS, ANKRD13C-DT, ANKRD2, ARHGEF17, ASAP1-IT1, ASPSCR1, BAK1, BFSP1, C9orf40, CA11, CCDC186, CCDC71, CCP110, CDIP1, CDK6, CLDN14, CORO1A, CSRNP3, CUL9, CXCL3, CYP2J2, CYP2R1, DCAF4, DDX31,
DNAH17, DNAJA4, DNAJB2, ECM1, EIF5A2, EXOC6B, FAM86C1P, FBXW7, FLVCR2, FRS2, GAREM1, GBF1, GLCE, GMEB1, GPR19, GPRASP1, GTF2H2B, H1-3, H3C3, H3C8, HOXC5, HSPA1L, IFI44L, IFNA14, IFT70A,
IL17RB, ISYNA1, KBTBD11, KLF2, KLHL3, KRT9, LIPG, LOC100287590, LRFN3, LRP2, LSM14B, LYPD1, MBTD1, MMP3, MRPL44, MUC3A, PAK3, PDPR, PHEX, PRR15L, R3HCC1L, RNF122, RNF31, RUSC2, SAMSN1,
SLC43A1, SMAD7, SRGAP2, ST6GALNAC2, STK16, SYNPO, SYT1, TFAP4, THRB, TMEM209, TMEM53, TRAPPC14, TRIM66, TSC22D4, TUT1, UAP1L1, UGT8, ZDHHC24, ZNF350, ZNF428, ZNF76, ZNF767P, ZNF862
